Organism: Homo sapiens
Source: Enrichr library LINCS L1000 Chem Pert
Set type: genes differentially expressed after treatment with a drug or compound
Resource: https://clue.io/

Up-regulated or higher (12):
SEC63, ZNF821, BHLHE40, NFIB, MEAK7, AMACR, DPF2, ZNF83, KIF22, ZNF91, MPZL1, BTF3P11

Down-regulated or lower (19):
- PTPN1 (protein tyrosine phosphatase non-receptor type 1)
- PIGB (phosphatidylinositol glycan anchor biosynthesis class B)
- AKR1C1 (aldo-keto reductase family 1 member C1)
- BCL6 (BCL6 transcription repressor)
- DENR (density regulated re-initiation and release factor)
- BCR (BCR activator of RhoGEF and GTPase)
- FDFT1 (farnesyl-diphosphate farnesyltransferase 1)
- CD7 (CD7 molecule)
- SGF29 (SAGA complex associated factor 29)
- CASP6 (caspase 6)
- GCAT (glycine C-acetyltransferase)
- IGFBP3 (insulin like growth factor binding protein 3)
- GJB5 (gap junction protein beta 5)
- ARID3B (AT-rich interaction domain 3B)
- PSMB10 (proteasome 20S subunit beta 10)
- CCR2 (C-C motif chemokine receptor 2)
- ARHGEF40 (Rho guanine nucleotide exchange factor 40)
- ACTL8 (actin like 8)
- EYA2 (EYA transcriptional coactivator and phosphatase 2)

Gene set: CPC016 A375 6H-aloisine a-10.0
